Set: CPC006 A375 6H-importazole-60.0
Species: Homo sapiens
Database: Enrichr library LINCS L1000 Chem Pert
Set type: genes differentially expressed after treatment with a drug or compound
Resource: https://clue.io/

Up-regulated or higher (88):
ADRA1A, AGRN, AKR1C3, ALDH1L1, ALG8, ANP32A, AP2S1, APOE, AQP1, ARSD, ATXN2L, BTF3P11, C2CD5, C5, CAV2, CAV3, CBLL1, CCDC30, CCDC59, CCKBR, CCL25, CDK10, CLEC16A, COPZ2, CYP51A1,
DDX31, DICER1, DMWD, DNAJC6, FAM13B, FN1, GBE1, GHR, GRB10, HACD3, HOMER2, HSP90B1, HSPA13, HUNK, HUS1, IDH3A, IDUA, IGFBP1, IL16, IL27RA, KAZALD1, KDM4C, KHSRP, KLHL35, LAMB4,
LAP3, LHFPL6, LOX, MAP3K7, MNAT1, MPIG6B, MTA2, MTMR8, MYCBP2, NEU2, NRXN2, OAT, ODAD2, OPRM1, P2RY14, P2RY2, PAX8, PCLAF, PITPNM1, PRPF18, PTGDR, RAB3GAP1, RBCK1, RFC2, RREB1,
SLC26A1, SYK, TAOK1, TCERG1, TCOF1, THRA, TMT1A, TRIM13, UBE2C, VWA7, WSB1, ZWILCH, ZWINT

Down-regulated or lower (90):
CHEK2, ACVR2B, DUSP1, ELSPBP1, EML3, CCR2, NGRN, IL4R, HSP90AA1, QTMAN, CROCCP3, C14orf93, POP4, AKIRIN2-AS1, HDGFL3, COMP, CREM, PRKAR1B, STAT5B, GYG2, ADO, KAT6A, FERMT1, PUF60, DEFB1,
CCL18, ARID1A, CENPE, MKNK1, EFHD1, WASHC5, ACTG1, CTTN, CACNB1, ABCC8, GCAT, ABCB8, RUVBL1, EBP, DDX41, ADM, LYRM9, ADK, DLGAP5, ANKRD10, ATP6V0E1, EIF2B3, CANX, AGK, CSPG5,
DKK3, FGFR2, HROB, ATP2C1, SKIC2, APPBP2, DSP, CAMK2B, HFE, DGKZ, AKR1A1, TDRD3, EHD3, DNM1, ZNF862, ACVRL1, EGFR, LINC01565, TBP, FAM107A, RBKS, COG7, ELK4, EEF1A2, COL10A1,
TMCO1, CHN2, FOXF1, ELAVL4, ABCD1, EID1, MYRF, CYP3A43, GABRR2, IFRD1, DNAH3, DHRS3, ATP5MJ, FAM149B1, PRG4
